Organism: Homo sapiens
Source: Enrichr library LINCS L1000 Chem Pert
Set type: genes differentially expressed after treatment with a drug or compound
Resource: https://clue.io/

Up-regulated or higher (113):
ABCA5 ABHD4 ABHD6 ABI2 ABR ADCY9 ALPK1 AOX1 APBB2 APMAP ARG2 ARHGAP33 ATP2B1 ATP5PF ATXN1 ATXN2L AVEN BABAM2 BAX BCKDHB BEX4 BNIP3 BRD3OS BTBD7 CA9
CAP2 CAPG CAPN9 CAST CD3E CD80 CD8B CDC14B CDK10 CLU CMPK1 CPNE3 CREBBP CST6 CXCR6 DDB2 DDX19A DEFB1 DHX9 DOP1A ECEL1 EID1 EIF5A ELK1 ENPP1
EPHX2 FGA FGF14 FTSJ1 FZR1 GABRA6 GATA2 GINS2 GINS3 GJB3 GNAI3 H4C3 HACD3 HBB HDGFL3 HIC2 HLA-DRA ICAM3 IDUA IER3 IGF2R IGFALS IGFBP1 IL12A IL27RA
IMPDH1 INO80B ITCH ITGA4 ITGB4 ITIH4 KCNA3 KRT31 LDLRAP1 LSM14A MARS1 NALF2 NOSIP NOX1 NPAS2 NR4A3 OGFRL1 OR10J1 OSBPL7 OTC PARD3 PHC1 PROS1 PRR14 RRAGA
SKP1 SNX6 TAF4 TAF6 TBC1D1 TCERG1 TCP10L3 TEDC2 TGM2 TMEM230 TMEM259 TRPM3 ULK2

Down-regulated or lower (46):
ABCA1, ABCC8, ADAMTS8, ADRA1A, AGO2, AQP1, B3GALT1, BMAL1, BMP7, BNC2, BOP1, BRAP, BRCA2, BZW1, CCNH, CD44, CENPS, CGGBP1, COL4A6, DBH, DNASE2, DYNLT1, DYRK1B, EML3, EPB41L3,
ERAP1, FKBP4, FOXG1, HFE, IFNA2, IL16, LDAH, LOXL1, LRRC15, NIPSNAP1, NIPSNAP2, PHKB, RAB27A, RFX5, RNH1, RPIA, SFN, SRSF11, STMN1, UBE3C, UBR7

Gene set: CPC006 NCIH596 6H-BRD-K53903639-80.0
